Set: SARS-CoV MA15_Day1-PFU-10^4_None_GSE50000
Species: Homo sapiens
Database: Harmonizome dataset GEO Signatures of Differentially Expressed Genes for Viral Infections
Study: GSE50000
Link: http://www.ncbi.nlm.nih.gov/geo/query/acc.cgi?acc=GSE50000
Set type: virus perturbation
Association: gene-virus associations by differential expression of gene following viral infection
Measurement: gene expression by microarray

Increased expression (300):
NFKBIA RUNX3 PDE2A ITPKC LMAN1L RASSF6 MAPK6 MYCBP2 AFTPH FGD4 ALKBH1 IL13RA1 UBE2J2 FES TNC H3C3 P2RY2 LITAF RDH10 MRTFA SBNO2 LPCAT2 SOCS3 NPAS1 SDCBP
NFKB1 GCNT2 SPMAP1 KDM2B CD6 TFE3 AZI2 RBMS1 INO80 IL1RAP ITGA2 SYCP2 GRIPAP1 ZNF516 SIRPA NFKBIE PIK3R5 RELB NFKB2 GLIPR2 RPE HIF1A LPAR1 P2RY10 BHLHE40
ZSWIM6 MATK BIRC3 PFKP OTX2 SPTLC2 TUT7 RAB20 IL4R IFRD1 RFTN1 CEACAM19 RNF114 SMAD1 ADAM30 ETF1 MRPL33 GADD45B PITPNA XPO6 RNF4 CXCL2 EPSTI1 SOD2 TNFRSF11A
PTPRC STYK1 SLC16A6 EIF1AX SLC11A2 PSTPIP1 RALGPS1 SNX10 OSMR TNFAIP3 SLFN13 SUSD6 TNFRSF1A GSDMD GAB2 SPSB1 TPH1 LY9 C6orf62 CATSPER1 ITGA4 OSM TG PGLYRP2 MAPK1IP1L
RND1 LTBP1 MRGPRX3 RNF115 GPATCH2 DLGAP1 CYLD MOB3A OR4D11 AGAP2 RHBDF2 NOCT RUNDC3B LRRFIP1 CAMK2D ZC3HAV1 OR5P2 IRAK3 TNFRSF12A GADD45G NEURL3 OR5AP2 RASSF4 MPPE1 TNFAIP2
CYRIB KAT2B FXYD5 CYBC1 DNAJB5 NDRG1 PTPN1 TASL B3GNT2 UBASH3B CCR4 TAOK3 SRSF6 NSRP1 FFAR2 ARRDC4 TRIM14 MAML1 MCL1 RAG1 INO80C ETV6 PTGES LRRC63 OR10C1
MED11 PDE4C GEM GMEB2 HIVEP2 HTT PPM1H CPSF2 MYD88 CPAP JAK2 FCGR2B DUSP2 LRFN2 AQP9 PTPRJ PTGIR CPSF4L GTF2F1 B4GALT3 AGFG1 CHIT1 OSBPL8 DEF6 BRS3
NUAK2 APOBEC1 CATSPERB RAP2C WNT16 RAB5A SHROOM3 PNP GNB5 RNF19B SPTY2D1 SLC4A7 PIWIL2 GRAP2 ZUP1 HCRTR2 CD80 TCOF1 ARMC7 TGFBI TEX12 CDK5R1 SOWAHC IL24 ACAA1
GRM2 RPS6KA3 SLC22A7 OR4C16 STING1 RSPO3 SGMS1 TRIM25 ARHGAP25 PDE12 ASCC3 DRAXIN ZNF106 ZC3H7A PTBP1 ARL5C ARHGAP30 APBB1IP EPS8 SAMD9L OR6C6 SNX30 MAP3K14 ADGRG7 GPR35
TRMT10A SIK3 DNAJC13 NUP98 HIVEP1 GSDME DHRS9 PPP2CB RIPK2 ARID3A CCR5 NR2E3 SLC8A1 ACOT9 STXBP3 CHIC2 IL10RA NRBF2 OR10Q1 DENND1B PRKCD MITD1 FOSL2 MAP3K8 TLR3
MARCHF3 ARIH1 PIM1 ISG20 MYO1G ALK CYBB MAFF SPATA13 ZNFX1 PTPRE QTRT1 MCUB GDA TTPAL HCK DMRTA1 PLCL2 SERPINB7 RAB11FIP1 NUBP1 PSEN1 TGM1 FBXO39 PNPT1
PRR9 PSMB10 PTPN7 TLR7 WWP2 DCLRE1C RGS16 CD44 PTPRO RFFL IFIT1 RAD52 S100A4 PTAFR ADNP2 EDAR TANK ILF3 BTG1 LHFPL2 SOX30 OR8G5 RAB37 PRPF38A NSMAF

Decreased expression (300):
ZMAT5, CHRNG, MPC2, MFAP3L, PDXDC1, TMEM231, SCRN2, MFAP5, FBXO21, ARMC2, PIGO, NUBPL, ABHD4, TEX9, LAMB2, FUCA1, SNTA1, FCSK, TSLIG1, KLHL21, FBXL20, TMEM129, TTLL5, DUSP19, FBXO3,
DYNLT3, TLCD1, CBX6, APH1B, ACSL1, SLC30A2, TRIM62, PON3, PPIB, NIT1, INHA, CAND1, VDAC1, PCYT1A, ARSA, TUSC2, EMC8, CTR9, DYNLRB1, PLS1, RNF170, TOM1L1, ATP5PF, ABHD6, PRP4K,
ASPH, SNX27, ABHD14B, ANAPC13, ETV1, SLC44A1, METTL26, WWP1, ZNF148, ODF2, P4HTM, ALMS1, GFRA4, PRRC2B, LPAR4, DNAJC10, HARBI1, AMACR, WIPI1, POLDIP2, PPIL2, DGKQ, RMND5A, DERL2, FDX1,
SORD, NAT8, STXBP4, DAP3, MFSD11, PAQR4, DZIP1L, PDIA5, NDC80, PIR, SLC25A17, ATAD2, STIMATE-MUSTN1, SUCLA2, MINAR2, RORA, HSD17B10, PPP1R9A, NR1D2, SLC9A6, MKRN2, CHCHD5, EBF4, BAIAP2L2, PER3,
TADA3, DDT, NPAT, MEPCE, EHMT1, RMND1, ABLIM3, FASN, TUBGCP6, MTUS1, GAS1, DOCK4, HIGD1A, ENTPD4, TFDP2, MACO1, PRNP, RFNG, FKTN, PON2, LEAP2, RALGAPB, ZSCAN12, WNT9A, POC1A,
TMEM9, PGAP3, NOX4, DNAJC28, ODR4, CCDC15, ECPAS, WWOX, LYRM4, SH2D4A, ZCCHC17, LDAH, HOXA5, LIN7A, SLC35B4, NCAPD3, DEAF1, LSM6, RAMAC, TSC1, RAB11FIP3, MEGF9, CRYZL1, MIEN1, TMEM229A,
CD59, VEPH1, EOGT, FNTB, KLHL13, SLC36A1, POMT2, SCGB1A1, G2E3, C8G, TMEM134, DNAJC19, LONRF2, ARRDC3, SEC63, TUSC3, RSPO1, CSPP1, TRIM37, NAPEPLD, CD99L2, PREPL, SSR1, KAT14, NLK,
LRRIQ3, ATP6V0E2, NFIB, NDUFB7, USP20, ZNF706, TBCK, LRPAP1, CIAO1, SIVA1, ATP5IF1, YIPF2, KLHL2, ADAD2, PPP1R14C, CEP164, GDPD1, LCA5L, ATP5PD, DYM, CMTM4, DHTKD1, TSPYL5, ZMAT3, DAGLA,
ATPAF2, MEGF6, TPRKB, PDS5B, SFT2D2, ENY2, NDUFA2, PYROXD2, NUDT16L1, PPIP5K1, RNASEH2B, FBXO10, TMEM205, MR1, FBXO5, CBFA2T2, HIBADH, NAXE, MIB2, ERGIC3, BPNT1, TKT, MAP3K12, RBBP9, BTF3L4,
KIFBP, OAZ1, H2AZ1, SKI, UBXN2B, SMC6, SH3D19, AKIP1, ALDH2, PPP2R5E, CLCN2, NSMCE4A, TMEM64, ETFRF1, HP1BP3, IL17RE, STARD10, DYNLL2, POGLUT2, ERP44, PREP, FAM76A, PRADC1, ZNF184, ANKMY1,
CPLX2, RFXAP, TIMM17B, RCAN3, DNAJB7, KIF1B, CROCC, CRAMP1, KIF18A, AASDH, CTNNAL1, SLC7A4, PGP, DSEL, SEC22C, LTN1, PLEKHH3, VPS26B, DCLK3, EPHX1, NAGLU, PDE6C, ALG5, LRRC40, TEF,
ARL3, FAM174A, ARPC1A, NSMCE3, PROX1, GDE1, PNKD, PCBP4, MBNL3, CTHRC1, MAP2K5, ENPP5, EVI5, GALNT4, FNDC10, RAB27B, NDUFA1, CTSF, POLR3G, FAM3C, PRRG2, SLC4A3, SLC25A36, PRPSAP1, BMP4
